DT-061_KATO III
Homo sapiens, Harmonizome dataset Tahoe Therapeutics Tahoe 100M Perturbation Atlas

DT-061 perturbation in KATO III cell line (Tahoe Therapeutics)

Set type: drug perturbation
Association: gene-drug perturbation associations by differential expression of gene following drug perturbation
Measurement: gene expression by RNA-seq

Increased expression (100):
LMO7, MBNL2, ANXA1, HSP90AA1, FNDC3B, GDA, ASPH, SPTBN1, AKAP13, PPP1R15A, MYOF, ATXN1, DSTN, PTPRK, ERRFI1, GAPDH, EEPD1, ZSWIM6, ITGA2, AGAP1, FTL, EMP1, DOCK5, TMTC2, TXNRD1,
GULP1, HSP90AB1, NFAT5, EZR, APLP2, LRRFIP1, ARHGAP29, JMJD1C, GCLC, FNIP1, VMP1, DSPP, TMC5, GOLGB1, PDLIM5, BAIAP2L1, SMAD3, NEDD4L, ENO1, CTNNA1, SNX9, NCEH1, SEPTIN9, LCN2, MCU,
TNFRSF21, EXT1, SEC31A, EFNA5, EIF1, GFPT1, AKAP9, PCSK5, RAB1A, INTS6, MBNL1, IGF2BP2, GPRC5A, KLHL29, CEMIP2, BCL2L1, TIPARP, BTBD9, DST, DNAJC3, TBC1D8, ERO1A, HSPA8, HKDC1, KDM2A,
HM13, MGAT5, SLMAP, TJP1, PTPN14, PDIA4, CATSPERB, FHIP1A, AHNAK, UGCG, LIMA1, TMF1, SRGAP1, ANKRD12, TOM1L2, MYH9, SLC20A2, CRIM1, CDK6, ZCCHC7, IMMP2L, RPL4, SIK3, TEAD1, MYO1E

Decreased expression (100):
- FGFR2 (fibroblast growth factor receptor 2)
- NPSR1 (neuropeptide S receptor 1)
- CEACAM5 (CEA cell adhesion molecule 5)
- CTNNB1 (catenin beta 1)
- CEMIP (cell migration inducing hyaluronidase 1)
- GMDS (GDP-mannose 4,6-dehydratase)
- HSD17B12 (hydroxysteroid 17-beta dehydrogenase 12)
- SCD (stearoyl-CoA desaturase)
- CEACAM6 (CEA cell adhesion molecule 6)
- PDIA3 (protein disulfide isomerase family A member 3)
- PTMA (prothymosin alpha)
- RNF213 (ring finger protein 213)
- CD46 (CD46 molecule)
- ACACA (acetyl-CoA carboxylase alpha)
- FDFT1 (farnesyl-diphosphate farnesyltransferase 1)
- SAMD12 (sterile alpha motif domain containing 12)
- DDX5 (DEAD-box helicase 5)
- SLC6A14 (solute carrier family 6 member 14)
- MUC17 (mucin 17, cell surface associated)
- RRBP1 (ribosome binding protein 1)
- S100A10 (S100 calcium binding protein A10)
- INSIG1 (insulin induced gene 1)
- SMC4 (structural maintenance of chromosomes 4)
- GPX2 (glutathione peroxidase 2)
- RPL35A (ribosomal protein L35a)
- TFRC (transferrin receptor)
- LYZ (lysozyme)
- ITGB4 (integrin subunit beta 4)
- FASN (fatty acid synthase)
- DLG1 (discs large MAGUK scaffold protein 1)
- WARS1 (tryptophanyl-tRNA synthetase 1)
- LOC112694756 (uncharaterized LOC112694756)
- HLA-C (major histocompatibility complex, class I, C)
- MECOM (MDS1 and EVI1 complex locus)
- ACTG1 (actin gamma 1)
- CEACAM1 (CEA cell adhesion molecule 1)
- HMGCS1 (3-hydroxy-3-methylglutaryl-CoA synthase 1)
- CALR (calreticulin)
- POTEF (POTE ankyrin domain family member F)
- MSI2 (musashi RNA binding protein 2)
- EPCAM (epithelial cell adhesion molecule)
- S100A11 (S100 calcium binding protein A11)
- ARL6IP1 (ARL6 interacting reticulophagy regulator 1)
- FAT1 (FAT atypical cadherin 1)
- ACSL1 (acyl-CoA synthetase long chain family member 1)
- HNRNPH1 (heterogeneous nuclear ribonucleoprotein H1)
- ATF7IP2 (activating transcription factor 7 interacting protein 2)
- ANLN (anillin, actin binding protein)
- TAF1D (TATA-box binding protein associated factor, RNA polymerase I subunit D)
- ACSS2 (acyl-CoA synthetase short chain family member 2)
- SLC25A5 (solute carrier family 25 member 5)
- GSTP1 (glutathione S-transferase pi 1)
- RBM39 (RNA binding motif protein 39)
- TMSB10 (thymosin beta 10)
- ALDOC (aldolase, fructose-bisphosphate C)
- KPNB1 (karyopherin subunit beta 1)
- ASNS (asparagine synthetase (glutamine-hydrolyzing))
- PRSS3 (serine protease 3)
- ACSL3 (acyl-CoA synthetase long chain family member 3)
- GNAS (GNAS complex locus)
- ANO1 (anoctamin 1)
- TRPS1 (transcriptional repressor GATA binding 1)
- TRIM31 (tripartite motif containing 31)
- MSMO1 (methylsterol monooxygenase 1)
- POLA1 (DNA polymerase alpha 1, catalytic subunit)
- HLA-E (major histocompatibility complex, class I, E)
- HSP90B1 (heat shock protein 90 beta family member 1)
- VDAC1 (voltage dependent anion channel 1)
- MDK (midkine)
- ZFP36L2 (ZFP36 like 2 zinc finger CCCH-type)
- XPO1 (exportin 1)
- CAMKMT (calmodulin-lysine N-methyltransferase)
- ARGLU1 (arginine and glutamate rich 1)
- RNF43 (ring finger protein 43)
- MKI67 (marker of proliferation Ki-67)
- BIRC6 (baculoviral IAP repeat containing 6)
- UGGT2 (UDP-glucose glycoprotein glucosyltransferase 2)
- MUC1 (mucin 1, cell surface associated)
- S100A6 (S100 calcium binding protein A6)
- PRKCA (protein kinase C alpha)
- ETV6 (ETS variant transcription factor 6)
- U2SURP (U2 snRNP associated SURP domain containing)
- PRKDC (protein kinase, DNA-activated, catalytic subunit)
- EIF2S2 (eukaryotic translation initiation factor 2 subunit beta)
- TUBB4B (tubulin beta 4B class IVb)
- ACSL4 (acyl-CoA synthetase long chain family member 4)
- NPC1 (NPC intracellular cholesterol transporter 1)
- GAK (cyclin G associated kinase)
- FGFBP1 (fibroblast growth factor binding protein 1)
- SPINT2 (serine peptidase inhibitor, Kunitz type 2)
- YWHAE (tyrosine 3-monooxygenase/tryptophan 5-monooxygenase activation protein epsilon)
- CCNL1 (cyclin L1)
- RPS24 (ribosomal protein S24)
- SULF2 (sulfatase 2)
- ITFG1 (integrin alpha FG-GAP repeat containing 1)
- PARP14 (poly(ADP-ribose) polymerase family member 14)
- ECT2 (epithelial cell transforming 2)
- PRRC2B (proline rich coiled-coil 2B)
- UNC93A (unc-93 homolog A)
- CBX3 (chromobox 3)
